Organism: Homo sapiens
Source: Harmonizome dataset LINCS L1000 CMAP Signatures of Differentially Expressed Genes for Small Molecules
Set type: small molecule perturbation
Association: gene-small molecule associations by differential expression of gene following small molecule perturbation
Measurement: gene expression by L1000 assay

Increased expression (134):
1060P11.3 AGO2 ANXA1 AP1S2 ARID4B ASNS ATF3 ATF4 BAG3 BAMBI BTG1 CCDC59 CD55 CDK17 CDK5R1 CDKN1A CEBPB CHAC1 CHD1 CHIC2 CKS2 CRYAB CSRP1 CTSH CXCL8
DDIT3 DDIT4 DKK1 DNAJB1 DNAJB9 DUSP1 DUSP10 DUSP2 DUSP5 DUSP6 EDN1 EDNRB EGR1 EGR2 EGR3 EIF5 ELL2 ELOVL5 ETS1 FABP5 FBXO11 FOS FOXO1 FRS2 GADD45A
GADD45B GATA2 GATA3 GDF15 GFOD1 GOLT1B H2BC8 HBEGF HERPUD1 HES1 HMGCS1 HMOX1 HSP90AB1 HSPA1A HSPA2 HSPA6 HSPB8 HSPD1 HSPH1 ID2 ID3 IER2 IER5 IFI27 IFRD1
IRS2 ITM2A JUNB KLHL21 KLK11 KRT5 LOC100505650 MAFF MAP1LC3B MBNL2 MCL1 MSX1 MT1E MT1F MT1G MT1H MT1HL1 MT1X MT2A NEDD4L NEDD9 NR4A3 NUP58 PDGFA PDLIM5
PFKFB3 PHLPP1 PLK2 PMAIP1 PPARG PPP1R15A PPP2R2A PTN RAB11FIP1 RCAN1 RGS2 RHOB RIOK3 RNMT RYBP SAT1 SEC24A SFRP1 SIK1 SLC19A2 SLC1A4 SLC30A1 SLC38A2 SOX4 SOX9
SPATS2L TNFSF10 TRBC1 TRIB1 TUFT1 UPP1 XBP1 YRDC ZBTB10

Decreased expression (44):
ACAT2 ALDH3A2 ANXA4 B3GNT1 BAD CAPG CCNF CEACAM5 CLCA2 CRIP2 CYP3A5 DEPTOR DHRS1 DMXL2 F12 FADS2 FHL1 FPGS HIGD2A IDH1 ITGA8 KCNMA1 LGR4 LOXL1 LTBP1
MAGEA3 MEIS1 NUDCD3 PBX3 PCLO PLPP3 PRR7 PYGB QPRT RNASE1 RNASE4 SCGB1A1 SDC1 SERPINE2 SOX11 THY1 TNS1 TSPAN12 UCP2

Set: BRD-K32010074_-666_HA1E_6.0_h_10.0_um
